Gene set: Entinostat
Species: Homo sapiens
Database: Harmonizome dataset DeepCoverMOA Drug Mechanisms of Action
Link: https://pubchem.ncbi.nlm.nih.gov/compound/4261
Set type: drug perturbation
Association: gene-small molecule associations by differential expression of gene following small molecule perturbation
Measurement: protein expression by mass spectrometry

High expression (99):
DHRS2, NCAM1, CRISPLD2, LMCD1, VGF, CCN2, KIAA0513, CRYM, MAP2, PEG10, CA8, AKR1C3, EPPK1, CLGN, CNTN1, MLLT3, ATF3, CORO1A, IQGAP2, PPP1R14C, LZTS1, CLU, ARG2, CDKN1A, DEPDC7,
MT1X, TPPP, CCN3, NOVA1, TUFT1, KCTD12, ABAT, JUN, PALM3, ANGPTL4, GCH1, DKK1, CSRP2, SGSM1, ENC1, SORBS1, KIF5C, CPA4, ACVR2A, CLSTN3, PLCD1, CEMIP2, STARD5, TGM2, CCN1,
ENPP5, ABLIM2, TDRKH, ZNF503, PDE5A, TBX3, GLDC, BRD2, SEMA3C, UPF3A, IGF1R, GFPT2, EFNB2, CR2, NFATC2, SLC2A3, RHOB, SNAI1, PDLIM3, TMOD2, ABCB1, SLC9A1, HPCAL4, MLF1, IRS2,
NAT1, SERPINB9, CYP2U1, LOXL2, REEP1, SH3BGRL2, HSPA2, VWA5A, MGAT5, CCNYL1, MTRES1, PSMB9, GPRC5B, ZNF516, GAS2L3, CXADR, STXBP1, UNC5B, MAP1A, LANCL3, KBTBD8, DNAJC1, DIPK1A, ESAM

Low expression (100):
- EREG (epiregulin)
- PDE4B (phosphodiesterase 4B)
- HOXB8 (homeobox B8)
- LTBR (lymphotoxin beta receptor)
- TRIM7 (tripartite motif containing 7)
- EHF (ETS homologous factor)
- KCNN4 (potassium calcium-activated channel subfamily N member 4)
- WEE1 (WEE1 G2 checkpoint kinase)
- PLAU (plasminogen activator, urokinase)
- TACSTD2 (tumor associated calcium signal transducer 2)
- CEP57 (centrosomal protein 57)
- CDCA7 (cell division cycle associated 7)
- MMP14 (matrix metallopeptidase 14)
- HOXB7 (homeobox B7)
- ADGRG6 (adhesion G protein-coupled receptor G6)
- E2F8 (E2F transcription factor 8)
- PCLAF (PCNA clamp associated factor)
- LTBP3 (latent transforming growth factor beta binding protein 3)
- VCAN (versican)
- JADE2 (jade family PHD finger 2)
- TNFRSF1A (TNF receptor superfamily member 1A)
- DDR1 (discoidin domain receptor tyrosine kinase 1)
- CYP24A1 (cytochrome P450 family 24 subfamily A member 1)
- EPN3 (epsin 3)
- ADGRF1 (adhesion G protein-coupled receptor F1)
- SLC16A6 (solute carrier family 16 member 6)
- CCNA1 (cyclin A1)
- SLC7A11 (solute carrier family 7 member 11)
- KLK6 (kallikrein related peptidase 6)
- ALPK3 (alpha kinase 3)
- KANSL1 (KAT8 regulatory NSL complex subunit 1)
- HS6ST2 (heparan sulfate 6-O-sulfotransferase 2)
- MCM10 (minichromosome maintenance 10 replication initiation factor)
- FBXO5 (F-box protein 5)
- CCNA2 (cyclin A2)
- GMNN (geminin DNA replication inhibitor)
- TRIB1 (tribbles pseudokinase 1)
- SYTL3 (synaptotagmin like 3)
- KIF18B (kinesin family member 18B)
- ESCO2 (establishment of sister chromatid cohesion N-acetyltransferase 2)
- IRS1 (insulin receptor substrate 1)
- IL27RA (interleukin 27 receptor subunit alpha)
- SLC29A2 (solute carrier family 29 member 2)
- WDR76 (WD repeat domain 76)
- MKX (mohawk homeobox)
- PLAUR (plasminogen activator, urokinase receptor)
- MPZL2 (myelin protein zero like 2)
- DONSON (DNA replication fork stabilization factor DONSON)
- AXL (AXL receptor tyrosine kinase)
- SLC38A7 (solute carrier family 38 member 7)
- GLT8D1 (glycosyltransferase 8 domain containing 1)
- TMEM248 (transmembrane protein 248)
- ZBTB20 (zinc finger and BTB domain containing 20)
- SYNE4 (spectrin repeat containing nuclear envelope family member 4)
- SOCS6 (suppressor of cytokine signaling 6)
- CDC42EP1 (CDC42 effector protein 1)
- PBRM1 (polybromo 1)
- FOXM1 (forkhead box M1)
- ELFN1 (extracellular leucine rich repeat and fibronectin type III domain containing 1)
- KIF22 (kinesin family member 22)
- STAT6 (signal transducer and activator of transcription 6)
- ITPRID2 (ITPR interacting domain containing 2)
- BCL9L (BCL9 like)
- UNG (uracil DNA glycosylase)
- NTSR1 (neurotensin receptor 1)
- BRD7 (bromodomain containing 7)
- FOSL1 (FOS like 1, AP-1 transcription factor subunit)
- RNF141 (ring finger protein 141)
- ZFX (zinc finger protein X-linked)
- UBE2J1 (ubiquitin conjugating enzyme E2 J1)
- LRP8 (LDL receptor related protein 8)
- HYLS1 (HYLS1 centriolar and ciliogenesis associated)
- ADAM19 (ADAM metallopeptidase domain 19)
- CCDC14 (coiled-coil domain containing 14)
- PHLDB2 (pleckstrin homology like domain family B member 2)
- MCPH1 (microcephalin 1)
- UBE2C (ubiquitin conjugating enzyme E2 C)
- HOXB9 (homeobox B9)
- MLPH (melanophilin)
- ARID2 (AT-rich interaction domain 2)
- ODAD2 (outer dynein arm docking complex subunit 2)
- PATZ1 (POZ/BTB and AT hook containing zinc finger 1)
- ERRFI1 (ERBB receptor feedback inhibitor 1)
- E2F7 (E2F transcription factor 7)
- PSRC1 (proline and serine rich coiled-coil 1)
- AKAP12 (A-kinase anchoring protein 12)
- CASP4 (caspase 4)
- UNC13D (unc-13 homolog D)
- C15orf61 (chromosome 15 open reading frame 61)
- RELB (RELB proto-oncogene, NF-kB subunit)
- KEAP1 (kelch like ECH associated protein 1)
- TFAP4 (transcription factor AP-4)
- NCOA2 (nuclear receptor coactivator 2)
- SERPINC1 (serpin family C member 1)
- RHOBTB3 (Rho related BTB domain containing 3)
- PLD6 (phospholipase D family member 6)
- EXO1 (exonuclease 1)
- ZNF584 (zinc finger protein 584)
- PCBD1 (pterin-4 alpha-carbinolamine dehydratase 1)
- PHLDA1 (pleckstrin homology like domain family A member 1)
